# Binimetinib_SW 900

Organism: Homo sapiens
Source: Harmonizome dataset Tahoe Therapeutics Tahoe 100M Perturbation Atlas
Set type: drug perturbation
Association: gene-drug perturbation associations by differential expression of gene following drug perturbation
Measurement: gene expression by RNA-seq

Binimetinib perturbation in SW 900 cell line (Tahoe Therapeutics)

Increased expression (100):
EXT1, FN1, ANKRD28, SOS1, THBS1, NPM1, P4HA1, PLEKHA5, ZSWIM6, AHR, TXNIP, CYP1B1, PELI1, TPR, CDH11, VCL, CRIM1, ATP2B4, PDE4D, SFTPA2, ENO1, MYH9, ENAH, GALNT2, AOPEP,
HERC4, DST, TNS3, B2M, CD109, KSR1, PALLD, MBNL1, CALR, POTEF, MYOF, APLP2, MAPKAPK2, PLIN2, SIRT1, FOS, CFB, LMCD1, TRIO, PLOD2, RUNX2, HSP90AB1, ENO2, TXNRD1, LIFR,
SPTBN1, DSCAM, ARHGAP35, RASAL2, ATP1B1, ZFP36L1, BNIP3, TCIM, ATP2B1, NAMPT, LMNA, AEBP2, CANX, CD55, PRRC2C, ABCA1, UBC, RNF213, TGFB2, LIMCH1, LOC102724023, PABPC1, GPC6, FNDC3B, SRRM2,
USP34, EIF4A1, SOD2, RBM47, AHNAK, SEMA3C, ARHGAP42, MCL1, ADAR, CCNL1, SLC7A2, RFX2, DPYD, PCBP2, OSMR, SSBP2, RAB10, NBEA, HMGB3, PPP1R15A, STC2, AKAP9, CAMK2D, ASAP1, SOX4

Decreased expression (100):
PTGS2, ITGA1, HMGA2, CXCL8, ITGA2, NRG1, DCBLD2, GAPDH, ASPH, MT2A, NDRG1, SQSTM1, HSPA5, PELO, MAP4K4, RPL35A, RBPJ, TPT1, EREG, HPCAL1, PTK2, ERO1A, NRIP1, TMSB10, TBC1D8,
GRB10, CDCP1, RPS6, HMGA1, PHLDA1, RICTOR, TMEM156, TOP1, SLC20A1, SMAD3, APBB2, FNBP1, SPRED2, IER3, RPL38, RPS20, FTL, DUSP6, TGFA, RPS8, PTPN12, ETV1, RPL31, RPL9, SPRED1,
TNFRSF10B, SMURF2, ITGB5, RRBP1, AKAP12, ELL2, CD44, USP3, B4GALT5, RTN4, RASSF8, BHLHE40, PDE8A, VIM, NRP1, NAP1L1, RPL34, HIF1A, RPL28, RPS12, NT5E, RPS24, PLAUR, RPS16, PSMD14,
ITGA3, HILPDA, RPL12, TJP1, ANKRD11, PHC2, HMGB1, ZFAND3, MCTP2, ARID2, SMURF1, NPAS2, FUS, RPS29, RPL23, ARPC2, RAB7A, ARID4B, FOSL1, RPL13A, RPS25, RPS27, ZFAND6, SEPTIN7, MARCHF6
